Organism: Mus musculus
Source: Enrichr library Gene Perturbations from GEO
Set type: genes differentially expressed after knockdown, knockout, mutation or overexpression of the named gene
Resource: http://www.ncbi.nlm.nih.gov/geo/

Up-regulated or higher (373):
2210016H18Rik 2310001H17Rik 2610528J11Rik 5330406M23Rik 9430051O21Rik 9630010G10Rik Aass Abhd3 Acox2 Acp5 Acsm3 Acta1 Adam8 Adamtsl4 Adgrg1 Adgrg6 Agtr1a Akr1b7 Akr1c14 Akr1c19 Alas1 Aldh3b1 Ambp Ankrd1 Anks4b
Apbb3 Arhgef16 Arl4c Arrb1 Asb13 Aspa Atoh8 Atosa Atp1b1 AW112010 Basp1 Bcam Bicc1 Blnk Bmp4 Bmp6 C2 C3 C4bp Ca2 Cacnb3 Camk2n1 Card10 Cbr1 Cbr3
Ccnd2 Cd14 Cd38 Cd55 Cdc42ep1 Cdc42ep2 Cdhr5 Cerk Chchd10 Chpt1 Ckmt1 Clca1 Clca2 CLCA4 Cldn23 Cldn3 Cldn4 Cldn7 Clec2d Clic3 Clmn Clybl Cmbl Cnksr1 Cobl
Cryab Csf1 Csrp1 Cst9 Ctdspl Ctse Ctsh Ctxn1 Cwh43 Cxcl16 Cxcl17 Cxcl3 Cxcl5 Cym Cyp2c65 Cyp2s1 Cyp3a13 Cyp4b1 Cyp4f14 D530037H12Rik Dcxr Degs2 Dgka Dhrs3 Dnaaf4
Dop1b Dpp7 Dsp Dtx4 Dusp16 Ecscr Efemp1 Ehhadh Lbp Elapor1 Elf3 Elmo3 Endod1 Enpp5 Entrep1 Epb41l1 Eppk1 Erln Exph5 Fa2h Fabp1 Fam107a Fam149a Fas Fbxo32 Fgfbp1
Fmo5 Fxyd3 Gabrp Gbp2 Gbp2b Gbp8 Gca Gdpd5 Gjb1 Glul Gm10482 Gm13648 Gm20559 Gm3373 Gm3579 Golt1a Gpd1l Gpx2 Grhl3 Gsn Gsta1 Gsta3 Gsta4 Gstm1 Gstm2
H4c8 Hacd4 Hdac5 Hmgcs2 Hpgd Hsd17b14 Hsd17b2 Hsh2d Ifi47 Ifih1 Ifit1bl1 Ikbke Il18 Il5ra Iqgap2 Irf6 Irgm1 Isx Itgb6 Jup Kcnk1 Kcnu1 Kdf1 Rbp2 Krt4
Lamb2 Lamb3 Lcn2 Lgals6 Lgals9 Liph Lmo4 Lrrc26 Ltb Lypd8 Mab21l3 Mab21l4 Mal Mal2 Mansc1 Maob Map1lc3a Marveld2 Mcpt1 Mcpt2 Mcpt4 Mid2 Mirlet7b Misp Misp3
Mmp11 Mmp15 Mptx1 Mras Ms4a10 Ms4a8a Mtus1 Muc1 Muc4 Mx1 Myh14 Myo15b Myo1a Myo1d Myo6 Myo7a Myrf Naip2 Naip6 Nbeal2 Neat1 Nedd4l Nfkbie Noxo1 Ntn4
Nts Nudt18 Ocln Oplah P2ry6 P4ha2 Pafah2 Palmd Paqr8 Parp10 Parp12 Parp9 Pcx Pdk2 Pdlim4 Pdzk1ip1 Pdzrn3 Pf4 Pgap4 Pgcka1 Pglyrp1 Phgr1 Pigr Pik3ap1 Pik3ip1
Pik3r3 Pkhd1 Plekha6 Pllp Pmaip1 Pof1b Porcn Ppargc1a Ppfibp2 Ppp1r14d Ppp1r1b Ppp1r3b Ppp2r2b Prelp Prr15l Prss23 Psca Ptgds Ptprf Pygb Rab32 Rasgef1a Rasl11a Rassf9 Rbp1
Rdh10 Relb Rhoc Rhou Rhpn2 Rnd2 Rnf145 Rorc Rpp25 Rtn4rl1 S100b Samd9l Scara3 Selenbp1 Selenon Sema4g Serpinb5 Serpinb6b Serpinb9 Serpinb9b Sertad4 Sesn3 Sgpp2 Sh2d4a Slc22a4
Gda Slc25a23 Slc37a1 Slc39a4 Slc40a1 Slc44a3 Slc44a4 Slc45a3 Slc4a4 Smagp Smarcd3 Smim22 Smpd3 Smpdl3a Sorbs2 Xdh Sord Sorl1 Sowahb Spint1 Spns2 Sptssb St14 St8sia6 Stap2 Sult1a1
Sult1c2 Sult1d1 Synpo Syt16 Tapbp Tff2 Tff3 Tgfb2 Tgm1 Tgm2 Tgtp1 Thbs1 Thsd7a Timp3 Tinag Tjp3 Tlr2 Tm4sf5 Tmc4 Tmcc3 Tmem176a Tmem236 Tmem238l Tmem50b Tmem98
Tmprss2 Tmt1b Tnfsf13 Tnxb Lcp1 Tpp1 Trim12c Trpm4 Ttc36 Ttr Tubb2a-ps2 Tubb2b Tuft1 Ugt2b34 Ugt2b35 Ugt2b36 Vcam1 Vil1 Vnn1 Wfdc1 Zfp618

Down-regulated or lower (227):
0710001A04Rik, 2010204K13Rik, 2310076G05Rik, 4930503L19Rik, 5830408B19Rik, Ackr3, Acsbg1, Actr6, Add2, Adm2, Adrb2, AI467606, Akr1c18, Aldh1l2, Alyref2, Anp32e, Antxr2, Apoc2, Aqp5, Aqp8, Arap3, Areg, Arhgap18, Arhgap19, Arrdc3,
Asns, Atf3, Atf5, Atp10a, Avil, Bambi, Bcl2l15, Bmp2, Btc, Calcrl, Casp3, Ccl7, Ccne2, Cd300lb, Cd34, Cd53, Cdh17, Cdk3, Cebpb, Cep55, Chac1, Chsy1, Col6a1, Csf2, Csrnp1,
Cth, Ctnnal1, Cxcl2, Cyp39a1, Cysrt1, D030056L22Rik, Dctd, Depdc1a, Dhh, Dkc1, Dse, Dusp4, Dusp5, Dusp6, Dynap, E230032D23Rik, E2f8, Egr1, Egr2, Egr3, Eps8, Ereg, Ero1a, Errfi1, Etv4,
Etv5, F2r, F3, Fcna, Fos, Fosb, Fosl1, Frmd4a, Fst, Fxyd5, G0s2, Galnt1, Gatm, Gdf15, Gem, Gja1, Gjb3, Gm14226, Gm2223, Gm6756, Gm8096, Gpx8, Havcr2, Hbegf, Hilpda,
Hmga1b, Hmga2, Hs3st5, Ier2, Ier3, Ifrd1, Igfbp3, Il1rn, Ino80c, Itga6, Jam2, Junb, Klf10, Klra18, Klra20, Klra22, Klrc1, Kras, Lamb1, Lect2, Lgr6, Lin7c, LOC102634034, Lratd1, Mcm4,
Mcpt8, Mir100hg, Mmd, Mmp13, Mnd1, Mrc1, Mt2, Mtbp, Mthfd1l, Mthfd2, Arc, Nop58, Nptx1, Nr4a1, Nrarp, Otud4, Pacrg, Padi4, Parpbp, Pcdhb17, Pcolce2, Pgap1, Phgdh, Phlda2, Piga,
Pilra, Pilrb1, Pim3, Pla2g7, Plce1, Plk4, Plod2, Plpp3, Pold4, Rbp4, Prkg2, Prl, Prl2c2, Prl2c3, Psat1, Psph, Ptgs2, Ptpn22, Pycr1, Qtrt2, Rab26os, Rab31, Raet1a, Rasef, Rbpj,
Rgl1, Rgs2, Rhox5, Zfp36, Rnf7, Rom1, Rrm2, Rsph10b, Rtkn2, Selp, Serpine1, Spp1, Sh2d1b1, Sigirr, Sinhcaf, Slc16a6, Slc17a6, Slc19a2, Slc29a1, Slc7a11, Slc7a5, Slco4a1, Slit2, Snhg12, Snrpf,
Socs3, Spin4, Sprr2h, Spry4, Suox, Syt7, Tcf23, Tex30, Tiparp, Tmem86a, Tmprss11e, Tmtc4, Tnc, Tnfsf9, Tnnt2, Tns4, Trf, Trib2, Trib3, Tslp, Uba3, Ube2q2, Upp1, Vegfa, Wipf1,
Wsb1, Zcchc10

Gene list: Kras Knock-down, shRNA mouse GSE15326 sample 2247
Study: GSE15326
